# deferasirox homo sapiens gpl570 gds3558 chdir (part 1 of 2)

Organism: Homo sapiens
Source: Enrichr library Drug Perturbations from GEO 2014
Set type: genes differentially expressed after treatment with a drug or compound
Resource: http://www.ncbi.nlm.nih.gov/geo/

Up-regulated or higher (1681):
214801_AT, 220856_X_AT, AAMP, AASDHPPT, ABCD3, ABCE1, ABCF1, ABCF2, ABHD14A, ABT1, ACAA1, ACAT1, ACBD6, ACLY, ACOT7, ACTL6A, ADD2, ADH5, ADI1, ADK, ADPGK, ADSL, ADSS2, AF147356, AFG2B,
AFG3L2, AGL, AGPAT5, AGPS, AHCY, AHSA1, AI097560, AI357639, AI709335, AI828075, AIMP2, AK025759, AK1, AK2, AKAP1, AKR1C1, AKR1C2, ALDH18A1, ALG13, ALG8, ALYREF, AMD1, AMMECR1, ANAPC1, ANAPC13,
ANAPC5, ANAPC7, ANKRD27, ANKS6, ANP32A, ANP32E, ANTKMT, ANXA2P2, ANXA7, AP1S1, AP2S1, AP5M1, APEH, API5, APIP, APOBEC3C, APOC1, APRT, AQP3, ARF3, ARHGDIA, ARMC10, ARPC5L, ARPP19, ARV1,
ASAH1, ASF1A, ASL, ASPM, ATAD3A, ATAD3B, ATG3, ATIC, ATP1B3, ATP23, ATP5F1A, ATP5F1B, ATP5F1C, ATP5F1E, ATP5IF1, ATP5MC1, ATP5MC3, ATP5ME, ATP5MF, ATP5MG, ATP5MJ, ATP5MK, ATP5PB, ATP5PD, ATP5PF,
ATP6V0D1, ATP6V0E1, ATP6V1A, ATP6V1F, ATP7B, ATRAID, AUP1, AURKA, AURKAIP1, AW205632, B2M, B4GALT5, BABAM1, BAG1, BAG2, BANF1, BC016361, BC016792, BC020585, BCAP31, BCAS2, BCAT2, BCCIP, BCLAF1, BCS1L,
BDP1, BF112006, BF691045, BG478726, BID, BIRC5, BLMH, BLOC1S4, BLTP2, BLVRA, BLVRB, BMI1, BMS1, BOLA2B, BOLA3, BOP1, BRCC3, BRD9, BRI3BP, BRIX1, BST2, BUB1B, BUD23, BYSL, BZW2,
C11ORF48, C11orf58, C1orf122, C1orf216, C1orf52, C1QBP, C2orf69, C5orf22, C5orf24, C6orf120, C8orf33, C9orf78, CACYBP, CAD, CALM1, CALM2, CALM3, CALR, CAMKK2, CARM1, CASP3, CASP6, CAST, CAV2, CAVIN2,
CBX3, CCDC12, CCDC124, CCDC6, CCDC86, CCNB1, CCNC, CCNE1, CCT2, CCT3, CCT5, CCT6A, CCT7, CD164, CD2AP, CD320, CD47, CD59, CD81, CDC123, CDC26, CDC37, CDCA7, CDK12, CDK2AP1,
CDK4, CDK6, CEBPZ, CENPV, CENPW, CEP20, CFAP298, CFL1, CHAC2, CHCHD1, CHCHD10, CHCHD4, CHCHD7, CHD1, CHERP, CHORDC1, CHPT1, CHST10, CHST2, CIAO1, CIAO2A, CIAPIN1, CIRBP, CISD1, CKB,
CKS2, CLNS1A, CLPTM1, CLPTM1L, CMBL, CMPK1, CMSS1, CNBP, CNKSR3, CNOT7, CNPY2, COA1, COA3, COA4, COA6, COA7, COASY, COCH, COG8, COLCA1, COMMD4, COPRS, COPS4, COPS5, COPS6,
COPS9, COQ4, COX11, COX14, COX20, COX4I1, COX5A, COX5B, COX6A1, COX6B1, COX6C, COX7B, COX7C, COXFA4, CPSF6, CREG1, CRLS1, CROCCP2, CRYZ, CS, CSDE1, CSE1L, CSK, CSNK2B, CSTF2,
CT45A2, CTCFL, CTPS1, CTR9, CTSC, CUL1, CUL3, CUL4A, CUTA, CXXC5, CYBA, CYC1, CYCS, CYRIB, DANCR, DAZAP1, DCAF13, DCK, DCTPP1, DCUN1D5, DDX1, DDX10, DDX18, DDX19A, DDX20,
DDX21, DDX23, DDX24, DDX27, DDX39A, DDX3X, DDX41, DDX46, DDX47, DDX5, DDX55, DDX56, DEF8, DEGS1, DENR, DFFA, DGCR2, DGCR8, DHFR, DHRS11, DHRS2, DHX15, DHX29, DHX30, DHX33,
DHX9, DIMT1, DIRAS3, DIXDC1, DKC1, DLAT, DLEU1, DMAC1, DNAAF2, DNAAF3, DNAAF5, DNAJA1, DNAJA3, DNAJB1, DNAJC11, DNAJC12, DNAJC2, DNAJC8, DNAJC9, DNPH1, DNTTIP2, DPAGT1, DPH3, DPM1, DPY30,
DRG1, DROSHA, DTD1, DTYMK, DUS1L, DUS3L, DUT, DYNLL1, EBNA1BP2, EBPL, ECHDC1, ECHS1, ECI2, EDRF1, EED, EEF1E1, EFTUD2, EI24, EID1, EIF1AD, EIF1AX, EIF2AK4, EIF2B1, EIF2B3, EIF2B4,
EIF2S1, EIF3A, EIF3B, EIF3CL, EIF3G, EIF3I, EIF3J, EIF3M, EIF4A1, EIF4A3, EIF4E, EIF4E2, EIF4G1, EIF4G2, EIF5A, EIF5B, EIF6, ELAC2, ELAVL1, ELOA, ELOB, ELOC, ELOVL6, ELP1, ELP5,
EMC1, EMC4, EMC6, EMC7, EMC8, EME2, EMG1, EMP3, ENO1, ENOPH1, ENOSF1, EPCAM, EPHB4, ERH, ERLIN1, ESPL1, ETF1, EWSR1, EXOSC3, EXOSC4, EXOSC5, EXOSC7, FABP5, FADS1, FADS3,
FAH, FAM120A, FAM133DP, FAM162A, FAM171A1, FAM216A, FAM78A, FANCL, FARSA, FARSB, FASTKD1, FASTKD2, FASTKD3, FAU, FBL, FBRSL1, FBXO22, FBXO5, FBXO9, FDX1, FEN1, FEZ1, FGFR3, FH, FIS1,
FKBP1A, FKBP3, FKBP4, FKBP5, FLAD1, FOLR1, FSAF1, FSCN1, FTSJ3, FUBP3, FUCA2, FUS, FXN, G3BP1, GADD45GIP1, GAGE12D, GAGE12F, GAGE8, GAL, GALNT1, GALNT5, GAR1, GART, GATAD2A, GATC,
GCLM, GCN1, GCSHP5, GEMIN5, GEMIN6, GET1, GET3, GFI1B, GFM1, GFM2, GFOD3P, GFUS, GHITM, GINS1, GINS2, GLMN, GLO1, GLRX2, GLRX5, GLS, GLUL, GLYR1, GMFB, GMNN, GNB4,
GNG10, GNL2, GNL3, GNL3L, GON7, GOT2, GPATCH4, GPN1, GPN3, GRHPR, GRPEL1, GRSF1, GRWD1, GSPT1, GSTK1, GSTP1, GTF2A2, GTF2H1, GTF2H2, GTF2H2C_2, GTF2H5, GTF3A, GTF3C2, GTF3C4, GTF3C6,
GTPBP4, GTSF1, GYG1, H1-2, H2AC11, H2AC19, H2AC6, H2AX, H2AZ1, H2AZ2, H2BC12, H2BC12L, H2BC5, H2BC6, H2BC7, H2BC8, H2BC9, H3-3B, H3C10, H4C3, H4C8, HACD3, HARS1, HAUS7, HBA2,
HBQ1, HCCS, HDAC2, HDAC3, HDDC2, HDGF, HDHD5, HEATR1, HEBP2, HELLS, HES6, HHEX, HIBCH, HIGD1A, HIKESHI, HINT1, HIRA, HK1, HMBS, HMGB1, HMGN1, HMGN3, HMGN4, HNRNPA0, HNRNPA2B1,
HNRNPA3, HNRNPAB, HNRNPC, HNRNPD, HNRNPDL, HNRNPH1, HNRNPH3, HNRNPK, HNRNPM, HNRNPR, HNRNPU, HPGD, HPRT1, HSBP1, HSD17B10, HSP90AA1, HSP90AB1, HSPA14, HSPA1A, HSPA1B, HSPA4, HSPA4L, HSPA8, HSPA9, HSPB1,
HSPBP1, HSPD1, HSPE1, HSPH1, HTATSF1, HYPK, IARS2, ICAM3, ICE1, ICMT, ID1, IDH3A, IDH3B, IDH3G, IFI30, IFITM1, IFITM2, IFITM3, IFRD2, IFT25, IGF2BP3, IKZF1, ILF2, ILF3, IMMP1L,
IMP3, INTS10, INTS13, INTS9, IPO11, IPO4, IRAK1, IREB2, ISG20L2, ISOC1, ISOC2, ITFG1, ITGB1BP1, ITPA, IVNS1ABP, JPT1, JTB, KARS1, KATNB1, KCNH2, KDM1A, KDM2B, KEAP1, KGD4, KHDRBS1,
KHSRP, KIAA1143, KIAA2013, KIF9, KISS1R, KLF1, KLHL23, KPNA2, KRTCAP2, LAMP1, LAMTOR1, LAMTOR3, LAMTOR4, LAMTOR5, LAP3, LARP1, LARP4, LARS2, LAS1L, LBR, LCLAT1, LDB1, LDHB, LEPR, LIN28B,
LIN7C, LINC00520, LLPH, LMO2, LOC100131262, LOC100287628, LOC100506365, LOC100506676, LOC100506761, LOC100507303, LOC100507455, LOC100507625, LOC283683, LOC389834, LOC401397, LOC595101, LOC654433, LOC728026, LOC728554, LOC728613, LOC730101, LOC93622, LPCAT1, LRPPRC, LRR1,
LRRC40, LRRC47, LRRC58, LRRC59, LSG1, LSM1, LSM10, LSM12, LSM14A, LSM2, LSM3, LSM5, LSM6, LSM7, LTV1, LUC7L2, LYAR, LYRM4, LYRM7, LYZ, MACROH2A1, MAD2L1, MAEA, MAGEA12, MAGEA2B,
MAGEA3, MAGEA6, MAGI1, MAGOH, MAK16, MALSU1, MAP3K4, MAPKAPK3, MARCKSL1, MAT2A, MATR3, MAZ, MBD2, MBNL1, MCAM, MCCC2, MCM10, MCM2, MCM3, MCM4, MCM5, MCM6, MCRIP2, MCUR1, MDH1,
MDH2, MDN1, MED24, MEF2C, MEIOB, MEPCE, MESD, METTL13, METTL16, METTL17, METTL26, METTL2A, METTL3, METTL5, METTL8, MFAP1, MFF, MFN2, MFSD1, MGC27345, MGST1, MICALL2, MICOS10, MICOS13, MIEF1,
MIF, MINPP1, MIR1244-2, MIR17HG, MIS18A, MIX23, MKKS, MLLT11, MOB1A, MOB3B, MORC2, MPC1, MPHOSPH10, MPHOSPH6, MPLKIP, MRFAP1, MRFAP1L1, MRI1, MRM2, MRM3, MROH7, MRPL1, MRPL11, MRPL12, MRPL13,
MRPL14, MRPL16, MRPL18, MRPL19, MRPL20, MRPL21, MRPL22, MRPL23, MRPL27, MRPL28, MRPL3, MRPL30, MRPL32, MRPL34, MRPL35, MRPL36, MRPL37, MRPL38, MRPL39, MRPL4, MRPL40, MRPL41, MRPL42, MRPL46, MRPL47,
MRPL49, MRPL50, MRPL51, MRPL52, MRPL57, MRPL9, MRPS10, MRPS12, MRPS15, MRPS16, MRPS18C, MRPS2, MRPS21, MRPS22, MRPS23, MRPS24, MRPS25, MRPS26, MRPS28, MRPS30, MRPS33, MRPS34, MRPS5, MRPS7, MRS2,
MRTO4, MSH2, MSL1, MSTO1, MT-ND6, MTCH2, MTERF2, MTERF3, MTHFD1, MTHFD2L, MTPAP, MTREX, MTRR, MTX1, MYADM, MYC, MYCBP, MYD88, MYEOV, MYH10, MYL4, N54506, NAA10, NAA15, NAA20,
NAA38, NAA50, NACA4P, NADK, NAE1, NAF1, NANS, NARS2, NASP, NAT10, NAXE, NBN, NCBP1, NCBP2AS2, NCKAP1, NCR3LG1, NDC1, NDRG3, NDUFA1, NDUFA10, NDUFA11, NDUFA12, NDUFA13, NDUFA2, NDUFA3,
NDUFA5, NDUFA6, NDUFA8, NDUFA9, NDUFAB1, NDUFAF2, NDUFAF4, NDUFAF6, NDUFAF8, NDUFB1, NDUFB10, NDUFB11, NDUFB2, NDUFB3, NDUFB4, NDUFB6, NDUFB7, NDUFB8, NDUFB9, NDUFC1, NDUFC2, NDUFS2, NDUFS3, NDUFS6, NDUFS8,
NDUFV1, NDUFV3, NEDD8, NEFH, NELFCD, NETO2, NFATC2IP, NFE2, NGDN, NGRN, NHP2, NICOL1, NIFK, NIP7, NIPA2, NME1-NME2, NME4, NMI, NOAZFP, NOC2L, NOC3L, NOC4L, NOL10, NOL11, NOL7,
NOL8, NOL9, NOLC1, NOM1, NOP10, NOP14, NOP16, NOP2, NOP56, NOP58, NOSIP, NPM1, NPM3, NQO1, NSA2, NSMAF, NSMCE4A, NSUN2, NSUN5, NSUN5P2, NT5C3B, NT5DC2, NTMT1, NUCLEOLIN, NUDC,
NUDCD1, NUDCD2, NUDT19, NUDT21, NUDT5, NUP153, NUP155, NUP160, NUP205, NUP214, NUP35, NUP37, NUP50, NUP62, NUP85, NUP93, NUP98, OAT, ODC1, OGFOD1, OGFOD3, OIP5, ORC5, OTUB1, OTUD6B,
PA2G4, PABIR2, PABPC4, PABPN1, PAFAH1B3, PAICS, PAIP1, PAK1IP1, PAPOLA, PARK7, PARL, PARP1, PBK, PCCB, PCNA, PDAP1, PDCD10, PDCD11, PDCD2, PDCD2L, PDCD5, PDCD6, PDCD7, PDCL3P4, PDE12,
PDHB, PDLIM5, PDSS1, PDXP, PEBP1, PER3, PES1, PEX3, PFAS, PFDN2, PFDN6, PFN1, PGAM1, PGM2, PGRMC1, PGRMC2, PHACTR2, PHB1, PHB2, PHF10, PHF19, PHF23, PHF5A, PHF6, PHPT1,
PIGW, PIGY, PIH1D1, PIK3R2, PIK3R4, PITRM1, PLA2G12A, PLD6, PMPCA, PNMA8A, PNN, PNO1, PNPT1, POGK, POLB, POLDIP2, POLE2, POLE3, POLE4, POLR1B, POLR1C, POLR1E, POLR1F, POLR1G, POLR1H,
POLR2B, POLR2D, POLR2E, POLR2F, POLR2H, POLR2I, POLR2K, POLR2L, POLR3A, POLR3E, POLR3G, POLR3K, POLRMT, POM121C, POP4, POP5, POP7, PPA1, PPAN, PPAT, PPHLN1, PPID, PPIF, PPIH, PPIL1,
PPIP5K2, PPP1CC, PPP1R14B, PPP1R8, PPP2CA, PPP2R1B, PPP2R5C, PPP4R1, PPP6C, PPT1, PRDX1, PRDX2, PRDX3, PRDX4, PRDX6, PRELID1, PRG2, PRKAR2A, PRKAR2B, PRKCB, PRKDC, PRMT1, PRMT3, PRMT5, PRMT6,
PRP4K, PRPF19, PRPF31, PRPF38A, PRPF38B, PRPF4, PRPF40A, PRPF8, PRPS1, PRPS2, PRR13, PRXL2B, PSMA1, PSMA2, PSMA3, PSMA4, PSMA5, PSMA7, PSMB1, PSMB2, PSMB3, PSMB4, PSMB5, PSMB6, PSMB7,
PSMC1, PSMC2, PSMC3, PSMC4, PSMC5, PSMC6, PSMD1, PSMD11, PSMD12, PSMD13, PSMD2, PSMD3, PSMD5, PSMD6, PSMD8, PSME2, PSME3, PSMF1, PSMG1, PSMG3, PSMG4, PTBP1, PTCD3, PTDSS1, PTGES2,
PTGES3, PTGFRN, PTMA, PTP4A2, PTPMT1, PTPN11, PTRH2, PTRHD1, PTTG1, PUF60, PUM3, PUS1, PUS7, PWP1, PWP2, QDPR, QSER1, R3HDM1, RAB10, RAB11A, RAB31, RAB4A, RAB5C, RAB5IF, RABEPK,
RABL6, RAD1, RAE1, RAN, RANBP1, RAP1B, RARS1, RBBP4, RBBP7, RBBP8, RBIS, RBM12, RBM14, RBM17, RBM27, RBM28, RBM3, RBM8A, RBMXL1, RBX1, RCC1, RCC1L, RCC2, RCHY1, RCN2,
RDH10, REPIN1, RER1, REXO2, REXO4, RFC2, RFC3, RFC5, RFESD, RFXANK, RHOBTB3, RHOXF2B, RIDA, RINT1, RIOK1, RIOX2, RITA1, RLIG1, RNASEH1, RNASEK, RNF130, RNF145, RNF34, RNF8, RNH1,
RNPS1, RO60, ROMO1, RPA1, RPF1, RPF2, RPIA, RPL10, RPL22L1, RPL26L1, RPL36, RPL36AL, RPL7L1, RPP40, RPS19BP1, RPS25, RPS26, RRM1, RRP1, RRP15, RRP1B, RRP36, RRS1, RSL1D1, RTF2,
RTRAF, RUMY1, RUVBL1, RUVBL2, RWDD1, RWDD4, SAAL1, SAC3D1, SACK1D, SACM1L, SAE1, SAP18, SAPCD2, SAXO6, SBDSP1, SCFD2, SCO1, SCP2, SDF4, SDHAF3, SDHB, SDHD, SEC31B, SEC61B, SEH1L,
SELENOF, SELENOH, SEPHS1, SEPHS2, SEPTIN8, SERBP1, SERF1B, SERPINB9, SET, SETP4, SF3A1, SF3A3, SF3B3, SF3B4, SF3B5, SF3B6, SFPQ, SFXN1, SH2D1B, SHLD2, SHQ1, SIGMAR1, SIMC1, SIVA1, SKIC8,
SKP1, SKP2, SLBP, SLC10A4, SLC18B1, SLC19A1, SLC25A13, SLC25A15, SLC25A19, SLC25A21, SLC25A32, SLC25A33, SLC25A39, SLC25A4, SLC29A1, SLC35A4, SLC35F2, SLC38A5, SLC39A10, SLC39A4, SLC39A8, SLC40A1, SLC43A3, SLC4A2, SLC52A2,
SLC5A6, SLC9A3-OT1, SLIRP, SMAP2, SMARCA4, SMARCC1, SMARCE1, SMIM12, SMIM15, SMNDC1, SMS, SMYD2, SNAPC5, SNF8, SNHG12, SNHG15, SNRNP200, SNRNP25, SNRNP40, SNRPA1, SNRPB, SNRPB2, SNRPC, SNRPD1, SNRPD2,
SNRPD3, SNRPE, SNRPF, SNRPG, SNU13, SNX17, SNX3, SOD1, SOD2, SON, SORD, SPC25, SPCS1, SPG21, SPN, SPR, SPTLC1, SPTSSA, SREK1IP1, SRM, SRP14, SRP9, SRPK1, SRRM1, SRRT,
SRSF1, SRSF10, SRSF2, SRSF3, SRSF5, SRSF6, SRSF7, SRSF8, SRSF9, SS18L2, SSB, SSBP1, SSBP4, SSR4, SSRP1, ST6GAL1, STAR, STARD7, STAT5A, STIP1, STK26, STMN1, STMN3, STOM, STOML2,
STRA13, STRAP, STUB1, SUB1, SUCLA2, SUGT1, SUMO2, SUMO3, SUPT16H, SUPT4H1, SUPV3L1, SURF6, SUV39H2, SYNCRIP, SYNGR2, SYNGR3, TADA1, TAF11, TAF2, TAF9, TAGLN2, TARDBP, TASOR2, TATDN2, TBCA,
TCERG1, TCF3, TCOF1, TCP1, TDG, TFAM, TFB2M, TFDP1, TGS1, THAP12, THAP4, THAP7, THOC7, THUMPD1, TIMCC, TIMM10, TIMM13, TIMM17A, TIMM21, TIMM23, TIMM50, TIMM8B, TIMMDC1, TIPIN, TM2D2,
TM9SF2, TMA7, TMCO1, TMED5, TMEM123, TMEM126A, TMEM126B, TMEM138, TMEM147, TMEM14B, TMEM14C, TMEM164, TMEM165, TMEM177, TMEM183BP, TMEM201, TMEM203, TMEM223, TMEM230, TMEM248, TMEM33, TMEM50B, TMEM68, TMEM70, TMPO,
TMX1, TMX2, TNPO1, TNPO2, TOB1, TOE1, TOMM22, TOMM40, TOMM5, TOMM6, TOR1AIP1, TOR3A, TP53RK, TPD52L1, TPI1, TPRKB, TRA2A, TRA2B, TRAP1, TRAPPC2L, TRAPPC3, TRAPPC4, TRIAP1, TRIM14, TRIM37,
TRIM39-RPP21, TRIM44, TRIP13, TRMT1, TRMT10C, TRMT11, TRMT112, TRMT2A, TRMT5, TRUB2, TSEN2, TSEN54, TSFM, TSLIG1, TSLIG3A, TSLIG3B, TSN, TSNAX, TSPO, TSPYL1, TSR1, TSR3, TTC1, TTC27, TTC4,
TTI1, TTLL12, TUBA1B, TUBA4A, TUBB, TUBB3, TUBB4B, TUBB6, TUBG1, TUBGCP4, TUFM, TWNK, TXLNG, TXN, TXNDC17, TXNDC9, TXNL1, TXNL4A, TYMS, TYW2, U2AF1, U2AF2, U2SURP, UAP1, UBA2

Study: GDS3558
